Organism: Homo sapiens
Source: Harmonizome dataset Tahoe Therapeutics Tahoe 100M Perturbation Atlas
Set type: drug perturbation
Association: gene-drug perturbation associations by differential expression of gene following drug perturbation
Measurement: gene expression by RNA-seq

Increased expression (100):
- VCL (vinculin)
- KCNMA1 (potassium calcium-activated channel subfamily M alpha 1)
- HNRNPA2B1 (heterogeneous nuclear ribonucleoprotein A2/B1)
- TRIO (trio Rho guanine nucleotide exchange factor)
- FNDC3B (fibronectin type III domain containing 3B)
- AKAP12 (A-kinase anchoring protein 12)
- AHNAK (AHNAK nucleoprotein)
- ACTN4 (actinin alpha 4)
- SEPTIN9 (septin 9)
- MACF1 (microtubule actin crosslinking factor 1)
- PITPNC1 (phosphatidylinositol transfer protein cytoplasmic 1)
- WWTR1 (WW domain containing transcription regulator 1)
- SDK1 (sidekick cell adhesion molecule 1)
- ASPH (aspartate beta-hydroxylase)
- ITGB1 (integrin subunit beta 1)
- TM4SF1 (transmembrane 4 L six family member 1)
- MYH9 (myosin heavy chain 9)
- HSP90AB1 (heat shock protein 90 alpha family class B member 1)
- SMAD3 (SMAD family member 3)
- IMMP2L (inner mitochondrial membrane peptidase subunit 2)
- CD44 (CD44 molecule (IN blood group))
- ANXA2 (annexin A2)
- SUPT5H (SPT5 homolog, DSIF elongation factor subunit)
- DST (dystonin)
- APLP2 (amyloid beta precursor like protein 2)
- ITGA2 (integrin subunit alpha 2)
- RPS16 (ribosomal protein S16)
- PTK2 (protein tyrosine kinase 2)
- CRIM1 (cysteine rich transmembrane BMP regulator 1)
- ANKRD11 (ankyrin repeat domain 11)
- PLEKHG2 (pleckstrin homology and RhoGEF domain containing G2)
- THSD4 (thrombospondin type 1 domain containing 4)
- TBC1D8 (TBC1 domain family member 8)
- ATXN1 (ataxin 1)
- JMJD1C (jumonji domain containing 1C)
- AGAP1 (ArfGAP with GTPase domain, ankyrin repeat and PH domain 1)
- PRELID2 (PRELI domain containing 2)
- ERRFI1 (ERBB receptor feedback inhibitor 1)
- AP2B1 (adaptor related protein complex 2 subunit beta 1)
- RERE (arginine-glutamic acid dipeptide repeats)
- SFTPA2 (surfactant protein A2)
- HSP90AA1 (heat shock protein 90 alpha family class A member 1)
- APP (amyloid beta precursor protein)
- MYOF (myoferlin)
- UACA (uveal autoantigen with coiled-coil domains and ankyrin repeats)
- KCNQ5 (potassium voltage-gated channel subfamily Q member 5)
- CSNK1A1 (casein kinase 1 alpha 1)
- PLOD2 (procollagen-lysine,2-oxoglutarate 5-dioxygenase 2)
- LPP (LIM domain containing preferred translocation partner in lipoma)
- HNRNPU (heterogeneous nuclear ribonucleoprotein U)
- EIF4G2 (eukaryotic translation initiation factor 4 gamma 2)
- BIRC2 (baculoviral IAP repeat containing 2)
- DSCAM (DS cell adhesion molecule)
- ZFAND3 (zinc finger AN1-type containing 3)
- PRKDC (protein kinase, DNA-activated, catalytic subunit)
- SMYD3 (SET and MYND domain containing 3)
- DNAJC5 (DnaJ heat shock protein family (Hsp40) member C5)
- PDE10A (phosphodiesterase 10A)
- TNS3 (tensin 3)
- OGA (O-GlcNAcase)
- LRRFIP1 (LRR binding FLII interacting protein 1)
- SPRED2 (sprouty related EVH1 domain containing 2)
- EEF1A1 (eukaryotic translation elongation factor 1 alpha 1)
- AKAP13 (A-kinase anchoring protein 13)
- RPS8 (ribosomal protein S8)
- SPTBN1 (spectrin beta, non-erythrocytic 1)
- EFNA5 (ephrin A5)
- EXT1 (exostosin glycosyltransferase 1)
- NAV2 (neuron navigator 2)
- CARD18 (caspase recruitment domain family member 18)
- BIRC3 (baculoviral IAP repeat containing 3)
- ENO1 (enolase 1)
- NUP98 (nucleoporin 98 and 96 precursor)
- TRIP12 (thyroid hormone receptor interactor 12)
- IGF1R (insulin like growth factor 1 receptor)
- ANO6 (anoctamin 6)
- FAT1 (FAT atypical cadherin 1)
- SAMD4B (sterile alpha motif domain containing 4B)
- MED13L (mediator complex subunit 13L)
- IGF2BP2 (insulin like growth factor 2 mRNA binding protein 2)
- ASAP2 (ArfGAP with SH3 domain, ankyrin repeat and PH domain 2)
- RNF220 (ring finger protein 220)
- ASAP1 (ArfGAP with SH3 domain, ankyrin repeat and PH domain 1)
- STAT1 (signal transducer and activator of transcription 1)
- AFAP1 (actin filament associated protein 1)
- SLC4A7 (solute carrier family 4 member 7)
- MCL1 (MCL1 apoptosis regulator, BCL2 family member)
- RAD51B (RAD51 paralog B)
- ERBIN (erbb2 interacting protein)
- NT5E (5'-nucleotidase ecto)
- PHF14 (PHD finger protein 14)
- MKI67 (marker of proliferation Ki-67)
- CDK19 (cyclin dependent kinase 19)
- RAP1B (RAP1B, member of RAS oncogene family)
- AKT2 (AKT serine/threonine kinase 2)
- PLEC (plectin)
- CTBP2 (C-terminal binding protein 2)
- CENPF (centromere protein F)
- FBL (fibrillarin rRNA 2'-O-methyltransferase)
- AFDN (afadin, adherens junction formation factor)

Decreased expression (100):
HSP90B1, HSPA5, PABPC1, TMSB10, ZCCHC7, GARS1, VIM, LOC102724023, CYP1B1, SCD, PFN1, TMEM41B, ZFP36, GOLGA4, EIF1, P4HA1, UAP1, PDIA3, WASF2, SEC24A, HM13, TMEM263, ACBD3, NDRG1, S100A6,
PPARG, PRAG1, P4HB, UGCG, SRP54, PDIA6, TMEM165, TAF1D, COG6, DDIT4, JUN, WDR45B, TOMM20, DEPP1, TBC1D23, MLF1, ARF4, CBX3, FTL, SERP1, HSPG2, BIRC6, COPB1, ULK1, COPA,
MYADM, ERLEC1, MON2, ECH1, SERPINE1, TPD52, RPL8, HMGA1, TMF1, PPDPF, NUCB2, DDX18, ADM, SRPRA, RPL32, SQLE, FOSL1, RRP12, CDK2AP2, GOSR1, COPB2, GART, MMAB, SH3BGRL3, SUCO,
ASTN2, UFL1, SELENOS, PTMA, LMAN1, COG5, UPP1, SLC17A5, SCARB1, NKAP, EGR1, KDELR2, EIF2A, OSBP, COXFA4L3, RPS6KC1, MAP1LC3B, IFITM3, PGM3, ZFP36L1, RAD23A, SPINT2, WBP2, MAP4, DNAJC3

Gene list: Methylprednisolone succinate_PANC-1
Methylprednisolone succinate perturbation in PANC-1 cell line (Tahoe Therapeutics)
